Organism: Homo sapiens
Source: Enrichr library LINCS L1000 Chem Pert
Set type: genes differentially expressed after treatment with a drug or compound
Resource: https://clue.io/

Up-regulated or higher (119):
AAGAB ABCA5 ADH5 AKR1C2 AMHR2 ANXA2P1 AOX1 APBA1 APOA1 ARIH1 ART1 ASRGL1 ATP2A3 ATP6V0E1 ATXN10 BAG3 BBIP1 BMP10 C1orf35 C5 CAV2 CBLL1 CCDC92 CCKAR CCL2
CCL25 CCL4 CD40 CDC42EP4 CDHR1 CFH CLCNKB CLDN15 CMPK1 CNPY2 COL4A3 COL4A6 CRBN CROCC CTF1 CYP2R1 CYP51A1 DGAT1 DMWD DNMT3L DPF2 ECD EDAR EMC7 EPOR
ERG ERLIN1 ESR1 ETF1 FBLN2 FERMT2 FLNA FOSL1 FSCN1 GYS1 HHLA1 HNF4G HTR5A IFNGR1 IL13RA1 IL6ST ITGA2B ITGA7 ITGAM JPT2 KCNJ12 KDM5B L1CAM LAMB1 LMO4
LOC100508797 LPAL2 MAIP1 MAP2K2 MATR3 MEIS3P1 MNAT1 MTMR7 MVB12B NBR1 NCAPD3 NCR3 NR0B1 NR0B2 NSUN6 NUDT9 PDE4DIP PHKB PKLR PLSCR2 PLXDC1 PPFIBP1 PPP2R5D PRKD3 PTP4A2
RBM15B RERE RFX1 RRP8 SGF29 SLC14A2 SLC29A1 SMC1A SQLE SYK TANK TBC1D1 TCP10L3 TCTA TFB2M TMEM132A TNFRSF11B TRPM3 WSB1

Down-regulated or lower (80):
- CPLANE1 (ciliogenesis and planar polarity effector complex subunit 1)
- CYTL1 (cytokine like 1)
- PIGB (phosphatidylinositol glycan anchor biosynthesis class B)
- ANKRD36BP2 (ankyrin repeat domain 36B pseudogene 2)
- BLCAP (BLCAP apoptosis inducing factor)
- ETAA1 (ETAA1 activator of ATR kinase)
- HNRNPA3 (heterogeneous nuclear ribonucleoprotein A3)
- ZNF862 (zinc finger protein 862)
- ESYT1 (extended synaptotagmin 1)
- ARAP3 (ArfGAP with RhoGAP domain, ankyrin repeat and PH domain 3)
- FGFR1 (fibroblast growth factor receptor 1)
- ARMC9 (armadillo repeat containing 9)
- CRYBB1 (crystallin beta B1)
- AKT1 (AKT serine/threonine kinase 1)
- PMP22 (peripheral myelin protein 22)
- CCL19 (C-C motif chemokine ligand 19)
- MCTP1 (multiple C2 and transmembrane domain containing 1)
- BCLAF1 (BCL2 associated transcription factor 1)
- RSRP1 (arginine and serine rich protein 1)
- APPBP2 (amyloid beta precursor protein binding protein 2)
- RAB27A (RAB27A, member RAS oncogene family)
- DDR1 (discoidin domain receptor tyrosine kinase 1)
- LINC00574 (long independently transcribed non-coding RNA 574)
- EPS8 (EGFR pathway substrate 8, signaling adaptor)
- ZNF821 (zinc finger protein 821)
- EPX (eosinophil peroxidase)
- KDELR2 (KDEL endoplasmic reticulum protein retention receptor 2)
- ADCY2 (adenylate cyclase 2)
- CNOT4 (CCR4-NOT transcription complex subunit 4)
- RUVBL1 (RuvB like AAA ATPase 1)
- AMACR (alpha-methylacyl-CoA racemase)
- NTRK2 (neurotrophic receptor tyrosine kinase 2)
- KIFBP (kinesin family binding protein)
- CCND2 (cyclin D2)
- IGFBP6 (insulin like growth factor binding protein 6)
- H2BC12 (H2B clustered histone 12)
- CBLB (Cbl proto-oncogene B)
- CDKN2D (cyclin dependent kinase inhibitor 2D)
- CNPY2 (canopy FGF signaling regulator 2)
- ID3 (inhibitor of DNA binding 3)
- ADGRB3 (adhesion G protein-coupled receptor B3)
- ABCC1 (ATP binding cassette subfamily C member 1 (ABCC1 blood group))
- ETV5 (ETS variant transcription factor 5)
- CASP7 (caspase 7)
- EML3 (EMAP like 3)
- MACF1 (microtubule actin crosslinking factor 1)
- CD8B (CD8 subunit beta)
- EIF5A2 (eukaryotic translation initiation factor 5A2)
- ELP5 (elongator acetyltransferase complex subunit 5)
- CSPG5 (chondroitin sulfate proteoglycan 5)
- GAPDH (glyceraldehyde-3-phosphate dehydrogenase)
- ESRRA (estrogen related receptor alpha)
- GTF2H5 (general transcription factor IIH subunit 5)
- BHLHE40 (basic helix-loop-helix family member e40)
- CD164 (CD164 molecule)
- CYP2D6 (cytochrome P450 family 2 subfamily D member 6 (gene/pseudogene))
- FKBP14 (FKBP prolyl isomerase 14)
- CPNE6 (copine 6)
- HDAC6 (histone deacetylase 6)
- ATP9A (ATPase phospholipid transporting 9A)
- ZSWIM1 (zinc finger SWIM-type containing 1)
- CDC27 (cell division cycle 27)
- CYP1A1 (cytochrome P450 family 1 subfamily A member 1)
- PPP1R26 (protein phosphatase 1 regulatory subunit 26)
- SCAND1 (SCAN domain containing 1)
- ARHGAP25 (Rho GTPase activating protein 25)
- ICMT (isoprenylcysteine carboxyl methyltransferase)
- NPBWR2 (neuropeptides B and W receptor 2)
- GNB5 (G protein subunit beta 5)
- CRHR2 (corticotropin releasing hormone receptor 2)
- ARPP19 (cAMP regulated phosphoprotein 19)
- QTMAN (queuosine-tRNA mannosyltransferase)
- PPIG (peptidylprolyl isomerase G)
- EXOC3 (exocyst complex component 3)
- CALM1 (calmodulin 1)
- TXNL4B (thioredoxin like 4B)
- ALAD (aminolevulinate dehydratase)
- MEST (mesoderm specific transcript)
- CENPN (centromere protein N)
- ATP6V0A2 (ATPase H+ transporting V0 subunit a2)

Gene set: CPC015 NPC 24H-suloctidil-10.0
